Organism: Homo sapiens
Source: ChEA3 benchmark signatures
Content: genes that go down after a single transcription factor is knocked out, knocked down or overexpressed (GEO study)

Genes (303):
ACLY, ACYP1, ADM, AGPAT3, AGTPBP1, AICDA, AKR1B1, AKR7A3, ALDOC, ANG, ANGPTL6, ANKRD37, APAF1, APOBEC3B, APPL2, ARHGAP19, ASAH1, ASPM, ATAD2, ATAD2B, ATF4, ATF5, ATF7IP2, ATXN1, AZIN1,
B4GALT2, BAHD1, BAX, BCL2L2, BEX3, BHLHE40, BIRC2, BLMH, BORA, BUD31, CACNB3, CADM1, CAMP, CAVIN1, CBFB, CBY1, CCAR2, CCDC34, CCDC69, CCL17, CCNF, CCNG1, CCNL1, CD151, CD1D,
CD200, CD300A, CD69, CD79B, CDC45, CDCA7, CDCA8, CDIPT, CDKN1B, CENPF, CENPV, CEP19, CEP55, CISD3, CMBL, CNR1, COMTD1, COPS7A, CRAMP1, CRLF3, CYB5B, CYRIB, DAAM1, DAPK1, DDIT3,
DDIT4, DENND6B, DEPDC1B, DONSON, DSCC1, EBF1, EGR1, EIF3J-DT, ELAPOR2, ENO2, EOMES, ERAP2, EXO1, EXOSC3, FAM20B, FAM32A, FBXO11, FGF11, FRMD6, FSTL3, GBE1, GDF15, GFPT1, GGCT, GID4,
GLOD4, GOLGA8B, GPER1, GPI, GPKOW, GPR15, GPRASP3, GSDME, GUSB, GZMH, HIGD1A, HILPDA, HJURP, HLA-F, HNRNPA1P10, HNRNPA1P33, HNRNPA2B1, HNRNPA3, HNRNPH1, HNRNPM, HP1BP3, HPCAL1, HSPA13, IL32, INHBE,
JPT1, KCNN4, KCTD5, KIDINS220, KLHL23, KLHL28, LBR, LGMN, LINC01300, LMAN2, LONP2, LPGAT1, LSM3, MAGEF1, MAP4K5, MAPKAPK5, MAPRE2, MATR3, MCM3, MCM4, MCM7, MCMDC2, METTL17, MGAT4B, MORF4L2,
MRPL18, MRRF, MSRB1, MTDH, MUTYH, MYC, MYLIP, NCBP2, NDRG1, NETO2, NEUROG2, NMI, NOD2, NOTCH1, NPIPB5, NSMCE3, NUCKS1, NUCLEOLIN, NUF2, NUP85, ODAD3, OGT, OSTC, OXTR, P4HB,
PAK6, PANK1, PAQR7, PCGF5, PCLAF, PCNT, PDHA1, PDSS1, PEX11A, PFDN2, PFKFB3, PFKFB4, PGK1, PHF19, PHLDB3, PIGV, PIGZ, PIMREG, PLAA, PLCG1, PLEKHA1, PLOD2, PLXNB2, POFUT1, POLE2,
PRC1, PRKCB, PRNP, PRR32, PTBP3, PTGES3, PYCR2, RAB42, RAD51D, RAD54B, RFC3, RFC4, RFC5, RGCC, RHOB, RIC1, RIC8A, RIMKLA, RMI1, RNMT, RPL34, RPLP0, RRP1B, RXRA, S100A10,
S100A4, S100A6, SCD, SDC1, SEMA3E, SENP3, SERPINE2, SHROOM4, SKA1, SLAMF7, SLC12A4, SLC16A3, SLC2A5, SLC38A1, SLC9A7, SLCO2B1, SLFN11, SMC4, SMO, SNAP23, SNHG1, SNHG17, SNORA50C, SNORA73B, SORL1,
SPN, SPRY1, SRP72, STAMBPL1, SUGP2, SULT1A1, TAF15, TAF5L, TANK, TCP1, TFDP1, TGDS, TGFBI, THYN1, TMED7, TMEM119, TMEM243, TMEM44, TMEM45A, TNFAIP1, TOMM20, TOPBP1, TPX2, TRAFD1, TRMT10C,
TSC22D3, TTC39B, TTK, TTL, TYMS, UBE2T, UQCRHL, URGCP, USP1, USP3, VAV1, VPREB3, VRK2, VWCE, WDR36, WSB1, XPC, YWHAG, ZBTB22, ZBTB33, ZMAT3, ZNF395, ZNF525, ZNF526, ZNF549,
ZNF598, ZNF823, ZW10

Experiment: RXRA KD HUMAN GSE50588 CREEDSID GENE 2816 DOWN
